# CPC015 MCF7 24H-simvastatin-10.0

Organism: Homo sapiens
Source: Enrichr library LINCS L1000 Chem Pert
Set type: genes differentially expressed after treatment with a drug or compound
Resource: https://clue.io/

Up-regulated or higher (44):
ABCB6, ADAM28, ADH5, AKAP13, AOX1, APLNR, ARAP2, ARHGAP25, ATP2B1, ATP6V0E1, ATXN7L1, BTN3A2, C6orf15, CARMIL1, CBFA2T2, CENPN, CHD3, CHD4, DNTTIP2, DSG2, DSP, DUSP22, ELK4, EP400, FOXD2,
GAR1, GHR, H2BC4, HLA-DQB1, KBTBD11, LSM14A, NEU2, NOTCH1, NRG1, NVL, PKIG, PNP, PROS1, PSMA7, PSRC1, RAD50, SPDEF, TAF1A, TRIM13

Down-regulated or lower (18):
- ACTA1 (actin alpha 1, skeletal muscle)
- AMH (anti-Mullerian hormone)
- ANKRD12 (ankyrin repeat domain 12)
- ATP2B2 (ATPase plasma membrane Ca2+ transporting 2)
- BEX4 (brain expressed X-linked 4)
- CCNK (cyclin K)
- DNAH9 (dynein axonemal heavy chain 9)
- ETS1 (ETS proto-oncogene 1, transcription factor)
- GNG5 (G protein subunit gamma 5)
- KLHL26 (kelch like family member 26)
- MPZL1 (myelin protein zero like 1)
- NOSIP (nitric oxide synthase interacting protein)
- NQO2 (N-ribosyldihydronicotinamide:quinone dehydrogenase 2)
- PAFAH1B3 (platelet activating factor acetylhydrolase 1b catalytic subunit 3)
- PRPF18 (pre-mRNA processing factor 18)
- TBC1D1 (TBC1 domain family member 1)
- TBPL1 (TATA-box binding protein like 1)
- TG (thyroglobulin)
